Organism: Mus musculus
Source: Enrichr library RNAseq Automatic GEO Signatures Mouse
Set type: genes differentially expressed between conditions of a GEO RNA-seq study

Up-regulated or higher (250):
Por, Crcp, Angptl4, Atp10d, Lmo4, Slc25a51, Rfxank, GM17615, Fmn2, Pom121, Idh3a, Pla2g7, Myom3, Tbc1d24, Gtpbp4-ps1, Parp4, Lsr, Klhl25, Cbr1, Mt1, Itih3, Prox1, Wipi1, Pagr1a, B4galnt1,
AIM1, Spryd3, Tm6sf2, Maml1, Serpine2, Itpr1, Fam234b, Dop1a, Arl4d, Cnbd2, St3gal1, Agap2, Slc35b3, Shroom1, Pglyrp2, Lgi4, Vamp2, Eaf2, Adcy1, Fmo3, Sidt2, Chd2, Igfbp3, Cirbp, Marveld3,
Slc6a12, Adam2, As3mt, Dlgap1, Emilin2, Snai3, Plekhg3, Rnf169, Galnt15, Cyp2c40, Brd8, Cd163, Cadm4, Clca3a1, Slc35f1, Spen, AC152063.15, Rusc2, Cps1, Cyp3a13, Cdh1, Appl1, Lrp5, Arid3a, Got1,
Urad, Acmsd, Mbd6, Kdf1, Gigyf1, Gper1, Zfp746, Fndc3b, Acacb, Sdsl, Atg16l2, Cyp17a1, Proser2, Per1, Miga1, Zfp609, Gan, Bmp1, Brpf3, Ceacam1, Acsm2, Chd9, Cpn2, Asl, Hcfc1,
Carmil1, H1f2, Htra3, Ass1, Zbtb7c, Gm12833, Aprt, Kndc1, Ldb1, Ctsl, Sult1d1, Rasl10b, Zfp777, Gm14654, Sik3, Bhmt, Pou6f1, Asns, Stx6, Fmo2, Tob2, Ndst2, Sbno2, Slc15a2, RP23-234F23.1,
Larp1, Bhmt1b, Fam187b, Tg, Slc45a3, Esm1, Adgrf5, Mybpc2, Bcl2l11, Ndor1, Aoc2, Axin2, Kmt2b, Kmt2d, Gli1, Pptc7, Gm18294, Epop, Gpx3, Slco1a4, Arhgef7, Mat1a, Slco2a1, Rnase2a, Pcif1, Gm2987,
Trim80, Phlpp2, Ttll8, Neu3, Adam23, Utp14b, Slc20a1, Bhmt2, Ppp1r3b, Il22ra1, Gm7334, Myo1b, Cyp4a14, Ptpn9, Serpina3c, 1700113H08Rik, Mef2d, Drc10, 1700029F12Rik, Nipal1, Mug1, Selenbp2, Ubr2, Hdc, Atg2a,
Insc, Atp6v0a4, Eps8l1, Kdm6b, Fam222a, Setd1b, Fn1, Slc25a12, Hdac4, St3gal5, Tspyl2, Grn, Aass, E030018B13Rik, Gm7694, Ccn2, Cxcl13, Mt2, Eif4ebp3, Cyp39a1, Engase, Mup-ps23, 6030498E09Rik, Crtc2, Zfp750,
Garem1, Serinc3, Serpina3n, Esr1, Nos1ap, Gjc3, Fkbp5, Itga2, Cobl, Zfp13, Scnn1a, Ankrd52, Arg1, C6, Sds, Dmxl2, Hpd, Taok2, Cyp4a32, Homer2, Pnpla2, Camta2, Med13l, Cd14, Rab9b,
Bmal1, Ppp1r10, AA986860, Gfra1, Nrbp2, Epb41, Zfp618, Fgfr1, Mmp14, Atp1b1, Nhsl1, Plxnb1, Tshz2, Ccnf, Cebpd, Sez6, Pfkfb2, Gm10780, Lyve1, Slc34a2, Ighv1-82, Mylip, Kcnc3, Hip1r

Down-regulated or lower (250):
2010003K11Rik, 2200002D01Rik, Abca8a, Abcc3, Abcg2, Abcg5, Abcg8, Acaa1b, Acad12, Acot13, Acox1, Adam11, Adh1, Adh4, Agmo, Akr1c12, Akr1c13, Akr1c14, Akr1c6, Aldh3a2, Anxa2, Aqp4, Arpp19, AU021092, Bdh1,
Bhlhe41, Bkgd, Bri3bp, Bst2, C330018D20Rik, Ca1, Ca3, Ca8, Cadm3, Calr3, Casp6, Ccnb1, Ccnd1, Ccng1, Cd59a, Cd59b, Cdc20, Cdh18, Cdkl2, Cenpe, Cenpf, Ces1e, Ces1f, Ces2e, Cfap144,
Cfap54, Cfd, Chek2, Chordc1, Chpt1, Cib2, Ckap2l, Clstn3, Col12a1, Commd6, Comt, Cryz, Cyp2c23, Cyp2d40, Cyp3a16, Cyp3a41a, Cyp4a12a, Dars2, Dbi, Dbp, Ddah1, Degs1l, Depdc1a, Dhfr, Dipk2a,
Dnah8, Dpy19l3, Dsg1c, Dynlt3, Ect2, Egln3, Elovl6, Enpep, Ephx1, Esco2, Esd, Fabp1, Fabp2, Fam151b, Fancg, Fbxl21, Fbxo40, Fgl2, Fitm1, Gabarapl1, Gamt, Gbp11, Gbp2b, Gbp3, Gbp6,
Gclc, Ghr, Glo1, Gm12185, Gm14686, Gm15899, Gm43802, Gm44478, Gnpda1, Gpd2, Gpr146, Gstm4, H2-Aa, H2-Ab1, Hadh, Hdac11, Hectd2, Hmmr, Hnmt, Hpgd, Hsd17b11, Hsd17b12, Hsd17b6, Hsd3b3, Hyi,
Ifi211, Ifi27, Igkv8-27, Iigp1, Il1rn, Impdh2-ps, Impg2, Inmt, Isoc1, Kcnk10, Kctd21, Kdsr, Khdrbs3, Kif20b, Mpp1, Klhdc7a, Krt23, Lamb3, Lipc, Ly6a, Lyplal1, Maged2, Mbl2, Mcm5, Mettl15, Mgmt,
Mipep, Mlec, Mmd, Mpv17, Mrgprb11-ps, Mrnip, Msrb1, Mup-ps12, Mup-ps14, Mup-ps16, Mup-ps4, Mybl1, Nagk, Nat1, Ncald, Nit2, Nqo2, Nrep, Nudt2, Nxpe2, Ociad2, Osgin1, Ost4, Otc, P2ry1,
P2ry4, Pals2, Pbk, Pctp, Pex11a, Pex7, Pgm5, Pgrmc1, Phlda1, Pnldc1, Polr3k, Pparg, Prps2, Psme2, Pts, Racgap1, Rgn, Rida, Robo2, Scd1, Scnn1g, Sdr9c7, Serf1, Serpina6, Serpina7,
Serpinb1a, Serpinb6b, Serpinh1, Sgk2, Sh3bgrl2, Siae, Skp1, Slc22a1, Slc22a28, Slc22a30, Slc28a1, Slco1b2, Smc2, Sord, Spc25, Spry4, Srl, St6gal1, Sucnr1, Sugct, Sult5a1, Svip, Tcea3, Tfpi2, Tgtp2,
Themis, Tlr5, Tmem134, Tmem50a, Tmigd1, Tmlhe, Tpm2, Tpx2, Trhde, Tuba1b, Tvp23b, Ube2l6, Uchl3, Ugp2, Ugt2b34, Ugt2b36, Umad1, Vnn1, Vps41, Zfp600, Zfp872, Zfp981, Zfp982, Zfp984

Set: Thrombin Dabigatran Etexilate Fed GSE50763 1
Study: GSE50763
